Organism: Homo sapiens
Source: Enrichr library L1000 Kinase and GPCR Perturbations
Set type: genes differentially expressed after knockdown, knockout, mutation or overexpression of the named gene
Resource: https://clue.io/

Up-regulated or higher (300):
AANAT, ACOX3, ACSL6, ACVR1B, ACYP2, ADAM18, ADCY1, ADGRV1, ADPRH, ADRB3, ALKBH4, ANKRD2, AP4S1, APBB3, APC, AQP2, ARHGEF38, ARID1A, ARL15, ARSF, ASAP3, ATP11A, ATP8B4, AVPR1B, B3GALT5,
BAMBI, CABP5, CACNA1G, CASP8, CASQ1, CCHCR1, CDC5L, CDH8, CDKL2, CDKL5, CEACAM4, CLCN4, CLDN11, CLSTN3, CPNE6, CRYBA1, CSF2, CSRP1, CSRP3, CST8, CTDSPL, CUL7, CYP2J2, CYP2R1, DAB1,
DCAF13, DCLRE1B, DHX38, DIS3, DLG1, DLGAP1, DNM1, DOCK5, DST, EID1, EIF3M, EMX1, ERC1, ERC2-IT1, ETV3, EXOC7, FAM168B, FAM90A1, FAN1, FCGR1A, FLJ13224, FPR3, FRMD4B, FSTL4, GAPDH,
GDF11, GDF9, GFOD3P, GIGYF2, GLRX, GM2A, GNAT1, GNB5, GPLD1, GPN2, GPR50, GPR65, GPR75, GREB1L, GRIK1, GRIN2C, GRK2, GRM3, GUCY2D, H3C6, HCRTR1, HES2, HHIPL2, HOXA5, HOXD10,
HOXD9, HS3ST3B1, HSD3B1, HTR1E, HTR3A, HTR7, HUWE1, IFNA6, IL1RAPL2, IL36G, INPP4A, ITSN2, IVD, JPH2, KANK1, KAT8, KCNA2, KCNK13, KCNMB3, KCNV2, KDM4A, KDM6A, KHK, KIAA0319L, KLHL20,
KLHL21, KLHL35, KPLCE, KRT38, KSR1, LAMA2, LARGE1, LCMT2, LDHC, LIG4, LILRP2, LINC03124, LOC100131510, LOC100294145, LOC100507284, LOC440792, LOC79999, LOC81691, MAG, MALT1, MAP1LC3C, MAP3K13, MARCO, MASP1, MASP2,
MC5R, MEST, MGAT3, MILR1, MKRN3, MMP15, MRPS18C, MTAP, MTF1, MTNR1B, MYH1, MYH13, MYH6, MYO7A, MYOZ2, NALF2, NFATC1, NIT1, NOS2, NPAP1, NR6A1, NXPE3, ODAD2, OR2F1, OR2S2,
OR3A1, OR6A2, OR7C2, OTOF, PADI3, PARP3, PAX7, PCBD1, PCNA, PCYT1A, PDE6B, PHF3, PHKG2, PHLPP2, PKNOX1, POLG, PPP2R5D, PPP4R4, PPY2P, PRDM10, PRDM2, PRKAA2, PRKACG, PRKAG2, PRKCA,
PRMT2, PRO2012, PRO2964, PRPH2, PSG3, PSG7, PVT1, QTMAN, RAB6B, RAC2, RADX, RALGDS, RASAL1, RASGRF1, RBMXL2, REV1, RFXAP, RGS12, RGS7, RIPK1, RPH3A, RPL13, RPL3L, RPS24, RPS28,
RPS29, RSRC2, RUSC1, SACK1E, SARDH, SCAND2P, SCN2B, SCRN3, SEMA3F, SEMA4F, SERPINB3, SHC3, SIK2, SLC12A3, SLC2A4, SLC68A1, SLC8A1, SLCO1A2, SNIP1, SNX7, SPDEF, STX2, SUGP1, SUGP2, SYT12,
SZT2, TAF1, TAF4B, TAF6L, TAS2R7, TBX1, TBX19, TBXT, TEDAR, TEX13B, TEX14, TGFA, TMA7, TMEM238L, TMEM94, TMPRSS15, TNNI1, TP63, TRIB3, TRIM10, TRIM26, TRIM62, TRIO, TRIP11, TRPC2,
TSPAN32, TUBD1, UBE2I, UCP3, UNC93B1, UPK2, VPS13D, VPS53, VWA7, WNT2B, WNT8B, WRNIP1, ZBTB22, ZC3H12A, ZFYVE9, ZKSCAN3, ZNF343, ZNF507, ZNF536, ZNF557, ZNF614, ZNF710, ZNF79, ZNF821, ZSCAN2

Down-regulated or lower (300):
ABT1, ADAMTSL2, ADCY8, ADGB, ADRA1A, ADRA1B, AFAP1, AGAP2, AGBL3, AHCYL1, ANAPC13, ANKRD36BP2, ATAD3A, ATP6V1D, ATXN2L, AUNIP, BLTP3B, BRAP, BRD3OS, BTC, BTN1A1, C1orf159, C1QBP, CA5A, CAMSAP1,
CBLB, CCDC121, CCKAR, CD28, CD5L, CDH9, CEBPB, CEP72, CHRNB4, CLCN2, CLCN5, CLSPN, CNOT9, CNR2, COL19A1, COPS8, CRYBB2P1, CRYBB3, CRYBG2, CRYGA, CYLC1, CYP3A43, CYP7B1, DARS2, DCT,
DECR1, DGKE, DNA2, DPM2, EFCAB6, ENDOU, EPHA1, ESPL1, EWSR1, EXOC6B, F2RL3, FAM13C, FAM186A, FASTKD4, FBXO4, FBXW10B, FCN2, FGF18, FGF6, FLJ11710, FOXE3, FOXL1, FOXM1, FUT5, FZD9,
FZR1, G6PD, GABRG3, GCKR, GFER, GFM1, GJA9, GLP2R, GLUD2, GOLGA2P5, GOT2, GP9, GPALPP1, GPR135, GPR25, GPR32, GPR45, GPX5, GRIA4, GRM8, GSC2, GUK1, H2BC14, H2BC15, H3C3,
H4C6, HFE, HIC1, HIF3A, HMGN5, HNRNPA3P1, HOXB3, HSPA1A, HSPB1, HTR1D, HTR4, HTR5A, HTR7P1, IBSP, IFNW1, IFT122, IL17A, IL2, INS, INVS, IRGC, IRS4, KCNA4, KCNIP2, KDM4D,
KERA, KHDC4, KIAA0040, KIF24, KIF5C, KLF12, KLHDC10, KLHL22, KLHL25, KLK13, KLK15, KRT76, KRT9, LBX1, LGALS4, LHX5, LIM2, LIN7B, LINC01565, LMAN2, LMF2, LMO1, LOC100130741, LOC100287483, LOC100506571,
LOC145678, LOC400084, LPA, LPAL2, LRRC14, LRRC19, LSM12, MADCAM1, MAGEB4, MAGEL2, MAPK8IP1, MBD2, MBL1P, MED18, MED27, MEPCE, MGAT1, MRC2, MROH9, MTHFR, MTMR8, MUC8, MYEF2, MYH15, MYO7B,
NAT2, NCAM2, NCAPH2, NEUROD4, NIN, NKIRAS2, NKX3-2, NMBR, NME1, NOCT, NPHP1, NPPB, NRG2, NUP160, NUP214, OCLM, OR5I1, OR7E24, OSBPL7, OTOR, OTUD7B, PAPOLB, PARPBP, PBOV1, PCDHB17P,
PCDHGA11, PCDHGA3, PDC, PEX16, PLCH1, POU3F4, POU6F1, PPIA, PPP1R17, PRDM16, PRDM5, PREX2, PRLR, PRMT2IP, PTH1R, PTPRJ, PTPRS, PUF60, QPCTL, RAB40AL, RAD51, RAD51B, RAVER2, RBPJL, RECQL5,
RGR, RGS11, RHBDD3, RNF8, RPAIN, RPL23AP53, RPL7, RPLP0, RPN1, RRAGA, SAA3P, SEC24D, SESN1, SH3YL1, SHBG, SIRT4, SKP1, SLC19A4P, SLC22A2, SLC25A40, SLC5A12, SLC9A2, SMARCD1, SNRNP40, SNX16,
SNX29P2, SPACA1, SPICE1, SPO11, SSTR1, SSX5, STAMBPL1, STK11, STXBP3, SUCLG1, SULT1B1, SUPT20H, SYCE1L, SYN3, SYNJ2, TAF1C, TBC1D13, TDRD3, TENT4A, TEX13A, THOC5, TIGD6, TMCO1, TMEM168, TMLHE,
TNFRSF1A, TNN, TONSL, TOP3A, TOP3B, TPI1, TPRA1, TRAIP, TRIM27, TRIM48, TRPC3, TSSK1B, TTC12, TTLL12, TULP1, UBA7, UMPS, USP46, WNT1, YWHAH-AS1, ZBTB7C, ZIC4, ZMYM5, ZNF174, ZNF234

Gene set: PDGFRA knockdown 96h A549
